c-Kit-IN-1_CHP-212
Homo sapiens, Harmonizome dataset Tahoe Therapeutics Tahoe 100M Perturbation Atlas

c-Kit-IN-1 perturbation in CHP-212 cell line (Tahoe Therapeutics)

Set type: drug perturbation
Association: gene-drug perturbation associations by differential expression of gene following drug perturbation
Measurement: gene expression by RNA-seq

Increased expression (100):
FMN1, VCL, TRIB2, DST, PTPRD, HSP90AB1, LSAMP, TNFRSF19, HSP90AA1, DDX1, FRMD5, DKK2, EEF2, MYH9, EXT1, DACH2, PRKCA, ACTG1, ZSWIM6, MSI2, HNRNPA2B1, SEPTIN9, KLHL13, KCNMA1, NCAM2,
BICD1, ENAH, HNRNPU, PCDH9, TCF12, HSPA8, PALM2AKAP2, PTPRK, ZNRF3, ZNF804A, HSPD1, SLC39A11, SLIT2, THSD4, DCBLD2, NPAS2, MMP16, VCAN, UNC5C, INTS6, LPP, HNRNPC, PTPRG, FNDC3A, GREM2,
ASAP1, NUFIP2, RAB7A, DGKH, DNM3, TMEM108, DNAH14, LINGO2, AFF3, MAP1B, TPM1, TIMP3, TULP4, SACS, ZMIZ1, HSPH1, PCDH15, ACTN1, PRRC2C, MDGA2, PDLIM5, MCL1, ITGA1, MYO1E, FERMT2,
SPTAN1, SPTBN1, GNPDA1, MALT1, DDX5, LARGE1, IL1RAPL1, FLNA, SRRM2, SLC4A7, PNN, TENM4, VEGFA, NRIP1, ANKS1B, ITPR2, P4HB, EIF3A, MRTFA, TPM4, LRFN5, ZFAND3, STK38L, MGAT5, LIMA1

Decreased expression (100):
- IGF2 (insulin like growth factor 2)
- GAPDH (glyceraldehyde-3-phosphate dehydrogenase)
- AKAP12 (A-kinase anchoring protein 12)
- FAM13A (family with sequence similarity 13 member A)
- VIM (vimentin)
- PLAT (plasminogen activator, tissue type)
- PTMA (prothymosin alpha)
- HELZ (helicase with zinc finger)
- FBXL20 (F-box and leucine rich repeat protein 20)
- NAMPT (nicotinamide phosphoribosyltransferase)
- FNBP1 (formin binding protein 1)
- NPEPPS (aminopeptidase puromycin sensitive)
- ZNF292 (zinc finger protein 292)
- RBPJ (recombination signal binding protein for immunoglobulin kappa J region)
- OGA (O-GlcNAcase)
- SOS1 (SOS Ras/Rac guanine nucleotide exchange factor 1)
- NDRG1 (N-myc downstream regulated 1)
- CD55 (CD55 molecule (Cromer blood group))
- RB1CC1 (RB1 inducible coiled-coil 1)
- LPIN1 (lipin 1)
- NEK7 (NIMA related kinase 7)
- RPLP1 (ribosomal protein lateral stalk subunit P1)
- TENT5A (terminal nucleotidyltransferase 5A)
- AKT3 (AKT serine/threonine kinase 3)
- HIF1A (hypoxia inducible factor 1 subunit alpha)
- MXI1 (MAX interactor 1, dimerization protein)
- RPL38 (ribosomal protein L38)
- B2M (beta-2-microglobulin)
- RPS6 (ribosomal protein S6)
- ZBTB20 (zinc finger and BTB domain containing 20)
- LGR5 (leucine rich repeat containing G protein-coupled receptor 5)
- SYT1 (synaptotagmin 1)
- TOP2A (DNA topoisomerase II alpha)
- HAND2 (heart and neural crest derivatives expressed 2)
- LIMCH1 (LIM and calponin homology domains 1)
- COL1A1 (collagen type I alpha 1 chain)
- SBF2 (SET binding factor 2)
- NUCKS1 (nuclear casein kinase and cyclin dependent kinase substrate 1)
- CDK19 (cyclin dependent kinase 19)
- TNRC6B (trinucleotide repeat containing adaptor 6B)
- RPL34 (ribosomal protein L34)
- WDR45B (WD repeat domain 45B)
- HMGB2 (high mobility group box 2)
- PNRC1 (proline rich nuclear receptor coactivator 1)
- KLHL24 (kelch like family member 24)
- PSD3 (pleckstrin and Sec7 domain containing 3)
- KDM3A (lysine demethylase 3A)
- MIS18BP1 (MIS18 binding protein 1)
- TMSB10 (thymosin beta 10)
- C1orf21 (chromosome 1 open reading frame 21)
- IGF1R (insulin like growth factor 1 receptor)
- WSB1 (WD repeat and SOCS box containing 1)
- IFI16 (interferon gamma inducible protein 16)
- MBD5 (methyl-CpG binding domain protein 5)
- NIPBL (NIPBL cohesin loading factor)
- UBE2B (ubiquitin conjugating enzyme E2 B)
- CTNNB1 (catenin beta 1)
- S100A9 (S100 calcium binding protein A9)
- NBR1 (NBR1 autophagy cargo receptor)
- MBTD1 (mbt domain containing 1)
- TFDP2 (transcription factor Dp-2)
- AKAP9 (A-kinase anchoring protein 9)
- AUH (AU RNA binding methylglutaconyl-CoA hydratase)
- RPS19 (ribosomal protein S19)
- PIAS1 (protein inhibitor of activated STAT 1)
- ARID5B (AT-rich interaction domain 5B)
- H3-3B (H3.3 histone B)
- FTL (ferritin light chain)
- HSP90B1 (heat shock protein 90 beta family member 1)
- PHF21A (PHD finger protein 21A)
- RPL35A (ribosomal protein L35a)
- CD36 (CD36 molecule (CD36 blood group))
- MEIS2 (Meis homeobox 2)
- SMARCC1 (SWI/SNF related BAF chromatin remodeling complex subunit C1)
- TCF7L2 (transcription factor 7 like 2)
- HILPDA (hypoxia inducible lipid droplet associated)
- SCAF11 (SR-related CTD associated factor 11)
- LIMS1 (LIM zinc finger domain containing 1)
- RNMT (RNA guanine-7 methyltransferase)
- DCAF7 (DDB1 and CUL4 associated factor 7)
- SRP54 (signal recognition particle 54)
- SLC25A37 (solute carrier family 25 member 37)
- HIP1 (huntingtin interacting protein 1)
- CREBRF (CREB3 regulatory factor)
- PRTG (protogenin)
- GPCPD1 (glycerophosphocholine phosphodiesterase 1)
- MARCKS (myristoylated alanine rich protein kinase C substrate)
- HDAC5 (histone deacetylase 5)
- PCM1 (pericentriolar material 1)
- NFKBIZ (NFKB inhibitor zeta)
- BOD1L1 (biorientation of chromosomes in cell division 1 like 1)
- PARD3 (par-3 family cell polarity regulator)
- TPST1 (tyrosylprotein sulfotransferase 1)
- MYCN (MYCN proto-oncogene, bHLH transcription factor)
- TNKS (tankyrase)
- KMT2E (lysine methyltransferase 2E (inactive))
- PRKRIP1 (PRKR interacting protein 1)
- PHF3 (PHD finger protein 3)
- COL3A1 (collagen type III alpha 1 chain)
- PHIP (PHIP subunit of CUL4-Ring ligase complex)
